# SIRPA

Organism: Homo sapiens
Source: Harmonizome dataset CM4AI KOLF21J CRISPRi Gene Perturbation Atlas
Set type: gene perturbation
Association: gene-gene perturbation associations by differential expression of gene A following perturbation of gene B
Measurement: gene expression by RNA-seq

signal-regulatory protein alpha. The protein encoded by this gene is a member of the signal-regulatory-protein (SIRP) family, and also belongs to the immunoglobulin superfamily. SIRP family members are receptor-type transmembrane glycoproteins known to be involved in the negative regulation of receptor tyrosine kinase-coupled signaling processes. This protein can be phosphorylated by tyrosine kinases. The phospho-tyrosine residues of this PTP have been shown to recruit SH2 domain containing tyrosine phosphatases (PTP), and serve as substrates of PTPs. This protein was found to participate in signal transduction mediated by various growth factor receptors. CD47 has been demonstrated to be a ligand for this receptor protein. This gene and its product share very high similarity with several other members of the SIRP family. These related genes are located in close proximity to each other on chromosome 20p13. Multiple alternatively spliced transcript variants have been determined for this gene. [provided by RefSeq, Jul 2008] (NCBI Entrez Gene Database, 140885)

Increased expression (182):
STAB1, B3GNT4, BTLA, NPB, DAO, AGTR1, EDN1, ANKRD30B, P2RY13, CST7, TRPA1, CLEC4G, ABCG4, WFDC6, ISM2, ELL3, GPR146, CCDC92, PTGER4, LEF1, SAPCD1, ZAN, CFAP299, NXPE1, SLFN14,
CD6, MAP3K7CL, FABP9, ATP13A4, BEST2, ERAS, FPR1, TBX20, CCDC116, ZNF503, ASMT, SLC39A5, GIMAP4, GIMAP2, CEP295NL, UCP3, SLC25A45, ZBTB42, TNFSF15, GLYAT, HES3, AKR1C2, PLIN4, ANKRD22, SPAM1,
PON1, PRR23C, SLC46A3, OR8D4, GRAP, XKR3, FCMR, SLC2A2, TBC1D3B, PDC, FOXN4, SPRR2B, VN1R1, ELFN2, MYORG, TCIM, CFAP206, H2BK1, TNS1-AS1, DNAAF19, SPMIP1, TSPAN1, TBX10, IDO2, TLR1,
ADGRG1, TPTE, ODAD1, SH3TC1, C1QTNF9, KCNT1, NPFF, CDSN, ALG10B, HAL, SOAT2, HNF1A, CNTN6, RPS27L, DYNLRB2, COXFA4L3, TRPM1, LCNL1, UBQLNL, FATE1, AQP7, CYSLTR1, CD53, CCDC27, IFNL4,
GAL3ST2, VHLL, MMP1, CHRM4, SLITRK6, EPX, UGT3A2, GABRD, HLA-DQB2, MBOAT4, MUC17, PPP1R14D, HOPX, UBXN10, HMGB4, MYLK2, LMX1B, LMX1A, LRRN4, FKBP1C, SLC36A2, FERMT3, TSPYL6, SLC22A24, ASTL,
LY96, AICDA, ITGB7, CD200R1, NRP1, NTN5, CCDC170, SPHK1, TMEM132C, GIMD1, ADAT3, TPRX1, LKAAEAR1, NOTUM, OR6A2, APOBR, HES2, C9orf152, GUCY2F, TMPRSS15, HCST, ETV7, CYP3A43, TSHZ1, SAP25,
FRMPD2, PRSS22, ARHGAP35, IL4I1, DNAJC27, GALNT9, INSYN2B, A1CF, INPP5K, MYCT1, MATK, PTK2, HMGCR, ANK1, CERCAM, ERCC3, OGFOD2, TPH2, MARCHF11, COX10, PRKAB1, FBLIM1, GPR3, ZNF12, GALNT13,
GALNT10, H2AC12, CRYL1, OGDH, SLC4A3, KLHL27, ATXN7L1

Decreased expression (91):
GJC3 PARS2 FLT3LG DOC2B SCARF1 RNF128 SACK1A AMH CD8A TMC3 BMP8B SYTL4 SPMIP9 NOCT ACAN PPP1R3C FAM167B CXCL2 VPREB3 LXN PDE1B SMIM41 SLITRK5 LMO2 SLC26A3
GTF2A1L WNT3 PVALEF APBB3 ACTG2 KCNAB3 EPB41L3 EBF3 TCEA3 SERPINE3 ADPRH NKIRAS1 KHNYN ZNF341 ANXA11 PLEKHA3 TMEM158 FAM168B EFHB TJP3 LY75 TOMM40L MAP7D3 CNTN1 AP5S1
ADRA2B RPS15 SYTL5 CDCA2 CA3 SH3D19 FGFR3 NTM UBE2R2 PTGR3 CEBPZOS ACP5 BSCL2 AGFG2 NPIPB2 RPH3A VPS26B MAP4K2 PELI1 SHISA6 RASSF4 RPL28 PTP4A3 LTB4R CHM
LRIG3 FDXACB1 FOS CACNA1F CEP70 MARCHF6 FLII LSM10 FBXO16 IFT80 RPF2 ELOF1 SPMIP4 PPARG MPP3 SH3GL2
